Organism: Homo sapiens
Source: Harmonizome dataset LINCS L1000 CMAP Signatures of Differentially Expressed Genes for Small Molecules
Set type: small molecule perturbation
Association: gene-small molecule associations by differential expression of gene following small molecule perturbation
Measurement: gene expression by L1000 assay

Increased expression (31):
1060P11.3, ALOX5, ASPN, C1orf54, CD93, COL3A1, CYP4B1, DLK1, DOK5, DPP4, ENPP1, ESR1, FCGBP, GAS1, GJA1, JAM2, LAPTM4B, LUM, LYZ, MAMLD1, MXRA5, MYBPC1, OLFM1, PAPSS2, RNASE1,
SCNN1A, SELENOP, SERPINF1, TOX3, TXNL1, UCP2

Decreased expression (39):
- SMAGP (small cell adhesion glycoprotein)
- COTL1 (coactosin like F-actin binding protein 1)
- G6PD (glucose-6-phosphate dehydrogenase)
- KRT14 (keratin 14)
- RBM34 (RNA binding motif protein 34)
- SOX4 (SRY-box transcription factor 4)
- TPD52L1 (TPD52 like 1)
- FKBP11 (FKBP prolyl isomerase 11)
- CSRP1 (cysteine and glycine rich protein 1)
- SPTBN1 (spectrin beta, non-erythrocytic 1)
- RAB29 (RAB29, member RAS oncogene family)
- CAPN2 (calpain 2)
- MAP4K4 (mitogen-activated protein kinase kinase kinase kinase 4)
- UBE2S (ubiquitin conjugating enzyme E2 S)
- ACTB (actin beta)
- DUSP4 (dual specificity phosphatase 4)
- EFEMP1 (EGF-like fibulin extracellular matrix protein 1)
- ITPR1 (inositol 1,4,5-trisphosphate receptor type 1)
- FOSL1 (FOS like 1, AP-1 transcription factor subunit)
- SLC7A5 (solute carrier family 7 member 5)
- AMD1 (adenosylmethionine decarboxylase 1)
- SFRP1 (secreted frizzled related protein 1)
- CD24 (CD24 molecule)
- FXYD2 (FXYD domain containing ion transport regulator 2)
- RHOB (ras homolog family member B)
- PRKCD (protein kinase C delta)
- EREG (epiregulin)
- FLNB (filamin B)
- PHLDA1 (pleckstrin homology like domain family A member 1)
- SRSF6 (serine and arginine rich splicing factor 6)
- CA12 (carbonic anhydrase 12)
- FERMT1 (FERM domain containing kindlin 1)
- AREG (amphiregulin)
- CDC25A (cell division cycle 25A)
- DNM1L (dynamin 1L)
- MMP7 (matrix metallopeptidase 7)
- PLXNA2 (plexin A2)
- TGFB1 (transforming growth factor beta 1)
- MKI67 (marker of proliferation Ki-67)

Gene set: BRD-K51608872_N,N-dimethyl-6-({[1-(1-naphthyl)-1H-tetrazol-5-yl]thio}methyl)-1,3,5-triazine-2,4-diamine_HT29_24.0_h_10.0_um
